Organism: Homo sapiens
Source: ChEA3 benchmark signatures
Content: genes that go up after a single transcription factor is knocked out, knocked down or overexpressed (GEO study)

Genes (302):
ABHD4 ADA ADD3 ADGRL2 ADM AFDN-DT AHNAK2 ANGPT1 ANKRA2 ANKRD13C-DT ANO10 ANXA4 APH1B ARHGAP29 ARHGAP44 ARHGEF17 ARID5B ARMCX1 ARSJ ASNS ATP2B1 ATP2B4 BBOF1 BEND5 BGN
BMP5 CA12 CALD1 CCNG2 CDC42EP3 CDH10 CDH2 CHAC1 CHST2 CLEC2B CLIP3 CLU COL11A1 COL1A2 COL3A1 COL5A2 COL6A3 CRABP2 CREB3L1 CRYAB CRYBG1 CTH CUL7 CXCL12 CXCL14
CYP1B1 DAAM2 DCLK1 DDIT3 DDIT4 DDX60 DIAPH3 DKK1 DLX2 DNAH7 DNAJC15 DPYD DZIP3 EHD3 EMP1 ENC1 ENOX1 EPS8 ERMP1 ETHE1 EYA1 FAM110B FAM114A1 FAP FAR2
FBN1 FDFT1 FILIP1L FLRT1 FOXC1 FOXO1 FRMD4A GAP43 GAS2 GAS7 GDF15 GEM GMPPA GNAI1 GPNMB GSDME GSE1 GSTT1 GUCY1A2 H1-0 H2BC21 HDAC5 HEBP2 HEY1 HMGCL
HMGCS1 HMOX1 HOXB2 HS1BP3 IFI44L IFIT1 IFT70A IGFBP5 IL10RB IL7R INHBE INPP4B INSIG1 IQGAP2 ITGA4 ITGA6 ITPR1 ITPRID2 JUP KANSL1L KAT6B KCNMB4 KDM5B KIFAP3 KLHL24
LAMA5 LAMC1 LARP6 LGR4 LIPA LOX LRP10 LRRC17 LYRM9 MANBA MAP3K7CL MARCKS MCTP1 MEF2C MEIS2 MFAP4 MGP MICAL1 MME MOSPD2 MSRB2 MT1H MT1HL1 MT1X MT2A
MTUS1 MVP MXD4 MYLIP MYLK MYO18A NBEA NBR1 NEFL NEFM NES NID2 NOTCH2NLA NR3C1 NREP NUPR1 NYNRIN OLFML2A OPTN ORAI3 P4HA2 PALLD PAX6 PCK2 PCTP
PDGFRA PDGFRB PDGFRL PDLIM1 PEG10 PHF21A PHLDA1 PI15 PIGV PIP4K2A PIR PITX2 PLA2G4A PLAC1 PLAT PLAU PLD1 PLK2 PNRC1 POSTN PPFIBP1 PPP1R26 PPP1R3C PPP1R9A PRPH
PRSS23 PSD3 PTGS2 PTX3 QPRT RAB8B RBMS3 RFTN1 RFX3 RGS16 RGS20 RHOBTB1 RIN2 ROBO1 RPS6KA2 RPS6KA5 S100A10 S100A4 SASH1 SAT1 SCD SELENBP1 SEMA3A SERPINE1 SERPINF1
SH3BP5 SIGLEC15 SLAMF1 SLC12A8 SLC17A5 SLC2A14 SLC2A3 SLC30A1 SLC5A3 SMAD3 SNAI2 SOBP SORL1 SOSTDC1 SOX9 SPARCL1 SPATA20 SPATA6 SPATA7 SPOCK1 SPRY1 SPRY2 SREBF1 SSBP2 STC1
STK17B STON1 SULT1E1 SUPT3H SYK SYT11 TACC2 TCF7L1 TCF7L2 TDO2 TENM3 TFAP2B TFPI TGFB1I1 TGFBI TGFBR3 THSD7A TIMP4 TLE1 TLE4 TM7SF2 TMEM100 TMEM14A TMEM158 TMEM187
TMEM45A TP53I3 TPCN1 TPK1 TRAF3IP2 TRIB3 TRIL TRO TRPS1 TSC22D1 TSPAN31 TSPAN5 TTLL1 TYRP1 UBE2H UNC5C VCAM1 VLDLR WBP1L ZBTB38 ZC2HC1A ZCCHC24 ZFHX4 ZIC1 ZKSCAN7
ZNF423 ZNF804A

Experiment: FLI1 KD HUMAN GSE27524 CREEDSID GENE 1609 UP
